PDXP
Homo sapiens, Harmonizome dataset CM4AI KOLF21J CRISPRi Gene Perturbation Atlas

pyridoxal (pyridoxine, vitamin B6) phosphatase. Pyridoxal 5-prime-phosphate (PLP) is the active form of vitamin B6 that acts as a coenzyme in maintaining biochemical homeostasis. The preferred degradation route from PLP to 4-pyridoxic acid involves the dephosphorylation of PLP by PDXP (Jang et al., 2003 [PubMed 14522954]).[supplied by OMIM, Mar 2008] (NCBI Entrez Gene Database, 57026)

Set type: gene perturbation
Association: gene-gene perturbation associations by differential expression of gene A following perturbation of gene B
Measurement: gene expression by RNA-seq

Increased expression (276):
SCG2, LYVE1, C6orf58, RSPO1, ADH1A, SSTR5, GYPB, ARSF, REN, TCAF2, SLC5A11, OTUD6A, BRINP2, KCNJ2, KCNJ8, FABP1, DNASE1L2, TSGA13, MGAM2, NDST4, HGD, RASSF10, MYBPC1, UMOD, GSTM5,
AADACL4, LRRC55, TRPV3, HAS1, PTGER3, ITIH2, PRR29, CHRNA10, NWD2, SPAG8, TP53INP2, PMCH, RNASE9, CYP4B1, WFDC11, KRTAP13-4, PSD4, LOC105378220, ETV2, RGPD4, MROH6, LACTBL1, DPPA3, MAGED4, S100A7,
SETSIP, C15orf62, CYP26A1, TSHZ1, MRC1, SPHK1, IRX3, LOC114841035, UNC93A, CLDN14, CLDN16, FAM220A, ACSL5, IMPG2, ARMCX5-GPRASP2, ABCA9, CLEC6A, ASIC3, NPIPB7, IL1RN, ARX, EIF2S3B, SPMAP2, CPNE8-AS1, RPS21-DT,
CIMAP1B, SMIM35, ITPRID1, DEFB131B, TAFA3, PLAAT2, CCN5, PNMA8B, NECTIN4, ALG10B, GKN2, C1QL2, COL19A1, TSSK6, ZNF853, HLF, FAM187B, UPK3A, AGTR1, MYBPHL, CEMP1, NR1H4, EQTN, SLC6A4, SPMIP10,
ZNF98, SH3TC2, L1CAM, NHLRC4, OR2A12, TACSTD2, CYP3A7, GOLGA6L4, DAO, TNFRSF18, PTPRC, PRB4, HHEX, MS4A4E, DNAJC22, A3GALT2, C8G, TMEM132D, GTF2A1L, KCNK2, KCNK9, CH25H, SFRP4, ABCB1, ANKRD55,
GBA3, IL12A, ANKRD62, PLD6, ACSBG2, NT5DC4, ZMYND15, CHRFAM7A, MPZL2, IGFBP1, HAMP, ERICH6, GET4, NOX1, DRD5, GOLGA6C, GOLGA6D, FAM209B, ADAM2, SPINK9, KRT222, CXCR2, C2CD4B, CER1, TEX19,
HSD17B13, BCO1, COX7B2, C11orf91, CRYBB3, LMOD2, POU2AF1, PSMA8, TNS2, ANXA1, MUC5B, ADAM21, PADI1, XCR1, KLHDC1, DGCR6, ANGPTL5, BHMT, DDI1, MS4A12, CRTAM, POPDC2, PHOX2A, MEIOB, GALNTL6,
DRC1, CCNA1, GPR149, DMRTC2, HHIPL1, PLCD4, SOSTDC1, VTCN1, CA5A, CTSS, POTEF, TSPYL6, PRAM1, ZNF534, NPAS4, PATE2, SYTL3, TRAM1L1, SNTN, WFDC10A, CAPSL, SEL1L2, PSG3, TMIGD2, CRACDL,
RIMBP2, USP25, CARD8, PSAP, ANKRD52, GATD1, NUDT10, TRMT2B, CLYBL, POLR1F, VEZT, IMMP2L, TIMM10, CCDC43, PM20D1, CCDC144A, STK26, ARAP3, MYEF2, WIF1, MARK4, TMEM215, GPR78, IQANK1, RAB27B,
ADAM29, ARRB1, FEM1B, PIGX, CCDC25, UBQLN4, UBLCP1, PPM1L, GPR107, ATG3, ANP32E, CAPN15, ASIP, PALM3, AHI1, KIF23, SYK, MTARC1, RANBP2, PCNX1, DSTN, SNX30, DNAJC15, BEX4, PSMB6,
PANO1, ABLIM3, LONRF2, EPHX4, OTX1, CSPG5, LPP, GRID2, SLC2A13, SLC25A44, TIMM9, EIF2S2, OSCP1, CEBPZOS, CBFB, RNF149, OGN, PDRG1, MAP3K4, WWOX, ATP5MC3, AKAP1, DNER, ACOT7, CD63,
DDB2

Decreased expression (150):
LIPT1, SERPINE3, SFN, SLC5A2, ECM2, RORC, TMEM150B, DCAF12L1, ECE2, CCDC159, CES3, NLRC3, SCN3B, TMC3, ANGPTL7, NLRP1, KCNRG, GNG11, ADH4, NPTX2, SP6, CSMD3, PRSS22, RBP2, ARHGAP36,
LKAAEAR1, TNFSF9, CORT, ANKRD65, CCDC81, PLET1, SPATA18, GPR146, FAM186B, ZNF843, PRTN3, TMOD4, HTR1B, TAPBPL, REXO5, SPATA9, BTN2A2, H4C12, SVEP1, ISL1, ELFN2, ZNF20, ZNF212, PRRG4, DEPDC7,
CASP2, ESRRB, MORN3, HRK, PTPN3, NDUFS3, DPP4, FAM86B1, LRRC66, MAGI2, BAIAP3, ANKRD44, ST6GALNAC6, ARRDC4, LOC107985101, NIPAL1, TNFRSF25, AP4B1, BTN3A1, DLGAP4, BNIP3, CHRAC1, PDE7A, ENO4, SRCAP,
CD99, IL15, DEK, SYPL1, UBQLN1, HIF1A, OLFML2A, LNP1, ZNF335, AKT1S1, SSR4, DGKE, EFNA5, C1QL1, PCDH17, SLC16A13, KCNH4, HIP1R, CCDC142, SPN, CCDC149, SERF1A, RAB24, SUMO4, ALOX12,
MAFB, ALOX12B, RIC1, LZTS1, TCP11L2, KIAA0319, MAX, LIFR, GLT8D1, LACTB2, ELP3, PALS2, AHCYL2, SMOX, B3GALNT1, NELFA, ANP32B, SULF2, ASPM, WFS1, SSTR2, ITGAV, UNC45A, B4GALT2, LRP2,
PTH2R, SEMA7A, CHGB, PCP4, MAD2L1BP, HNF4G, KCNE3, PDCD6, SNX17, ANKRD49, RHBDL3, KIF1B, URM1, MRPL12, E2F7, ZNF280C, SMARCAD1, HIKESHI, DGAT1, CNBP, PSMD6, HMGB2, GYG2, SMARCA2, M1AP
